# CPC002 HCC515 6H-benzamil hydrochloride-10.0

Organism: Homo sapiens
Source: Enrichr library LINCS L1000 Chem Pert
Set type: genes differentially expressed after treatment with a drug or compound
Resource: https://clue.io/

Up-regulated or higher (41):
ADAM28 ADAMTS7 ADCY2 ADGRB1 AKR1C1 ALDOB ALX3 ARHGEF6 ASMT ATP6V1F ATXN7L1 BABAM2 BAHD1 BEND5 BUB1 CASP10 CCL17 CENPM CIAPIN1 DACT1 DLEC1 EEF1D EIF3G FOXD2 FOXG1
GCAT GNAO1 GPER1 GREM2 GUCY1B1 HFE IFNA2 IGF2R L1TD1 LHFPL6 MAPKBP1 NTRK2 OPLAH RINT1 SOX11 ZWINT

Down-regulated or lower (50):
- ZNF10 (zinc finger protein 10)
- PVR (PVR cell adhesion molecule)
- PGGT1B (protein geranylgeranyltransferase type I subunit beta)
- CHAC1 (ChaC glutathione specific gamma-glutamylcyclotransferase 1)
- EBLN2 (endogenous Bornavirus like nucleoprotein 2)
- CLEC1B (C-type lectin domain family 1 member B)
- PTPRJ (protein tyrosine phosphatase receptor type J)
- OGT (O-linked N-acetylglucosamine (GlcNAc) transferase)
- KRIT1 (KRIT1 ankyrin repeat containing)
- BRD3OS (BRD3 opposite strand)
- MBD3 (methyl-CpG binding domain protein 3)
- YME1L1 (YME1 like 1 ATPase)
- RTN3 (reticulon 3)
- SLC25A13 (solute carrier family 25 member 13)
- PTPN21 (protein tyrosine phosphatase non-receptor type 21)
- ANKRA2 (ankyrin repeat family A member 2)
- KNG1 (kininogen 1)
- MELK (maternal embryonic leucine zipper kinase)
- ZSCAN16 (zinc finger and SCAN domain containing 16)
- ERO1A (endoplasmic reticulum oxidoreductase 1 alpha)
- TSKU (tsukushi, small leucine rich proteoglycan)
- PTGDR (prostaglandin D2 receptor)
- PTPRC (protein tyrosine phosphatase receptor type C)
- CTNNAL1 (catenin alpha like 1)
- ITCH (itchy E3 ubiquitin protein ligase)
- CHEK1 (checkpoint kinase 1)
- MARS1 (methionyl-tRNA synthetase 1)
- SMYD3 (SET and MYND domain containing 3)
- KCNK5 (potassium two pore domain channel subfamily K member 5)
- FSD1 (fibronectin type III and SPRY domain containing 1)
- ABCD3 (ATP binding cassette subfamily D member 3)
- TMPRSS3 (transmembrane serine protease 3)
- NFKBIB (NFKB inhibitor beta)
- PMS2P5 (PMS1 homolog 2, mismatch repair system component pseudogene 5)
- INTS9 (integrator complex subunit 9)
- TG (thyroglobulin)
- COPS7B (COP9 signalosome subunit 7B)
- ZNF132 (zinc finger protein 132)
- ZSCAN12 (zinc finger and SCAN domain containing 12)
- KRT12 (keratin 12)
- COPS8 (COP9 signalosome subunit 8)
- TBC1D1 (TBC1 domain family member 1)
- DDX28 (DEAD-box helicase 28)
- ACAA2 (acetyl-CoA acyltransferase 2)
- DICER1 (dicer 1, ribonuclease III)
- KCND3 (potassium voltage-gated channel subfamily D member 3)
- OR7A5 (olfactory receptor family 7 subfamily A member 5)
- TAPBPL (TAP binding protein like)
- SMPD1 (sphingomyelin phosphodiesterase 1)
- NPDC1 (neural proliferation, differentiation and control 1)
